# CPC014 A549 24H-BRD-K31484631-10.0

Organism: Homo sapiens
Source: Enrichr library LINCS L1000 Chem Pert
Set type: genes differentially expressed after treatment with a drug or compound
Resource: https://clue.io/

Up-regulated or higher (67):
ACSF2, ADRA1A, AK2, ALG12, APEH, ATP2B1, ATP2C1, ATP6V0E1, ATXN10, BAHCC1, BLTP2, CCDC144A, CCP110, CLN5, COCH, DNM1L, DTL, EDA2R, ETV2, EXT1, FOXC2, GLUL, HUS1, IDUA, IGHM,
IL16, IL17RC, INF2, KAT8, KCNJ12, KDM4A, KIF15, L1CAM, LOC100505650, LOX, NCK2, NOS3, NPEPL1, NPRL3, NQO2, NUDT7, PATJ, PHKA1, PKLR, PPFIBP2, PPIA, PRKCI, PRPF4, REEP4, RGS5,
RPA1, RPL18, RREB1, SPRED2, TACC2, TALDO1, TANC2, TAPBPL, TCF21, TMEM109, UBE3C, UBR5, UBR7, WNT7A, WSB1, WSB2, ZNF83

Down-regulated or lower (59):
- ACO2 (aconitase 2)
- ACSBG1 (acyl-CoA synthetase bubblegum family member 1)
- ADAM18 (ADAM metallopeptidase domain 18)
- ADCY2 (adenylate cyclase 2)
- ADGRB3 (adhesion G protein-coupled receptor B3)
- AP3S2 (adaptor related protein complex 3 subunit sigma 2)
- ARHGAP25 (Rho GTPase activating protein 25)
- ARID1A (AT-rich interaction domain 1A)
- ARMH3 (armadillo like helical domain containing 3)
- ASS1 (argininosuccinate synthase 1)
- ATF7IP (activating transcription factor 7 interacting protein)
- ATRX (ATRX chromatin remodeler)
- ATXN7L1 (ataxin 7 like 1)
- AURKA (aurora kinase A)
- AVEN (apoptosis and caspase activation inhibitor)
- BABAM2 (BRISC and BRCA1 A complex member 2)
- BBX (BBX high mobility group box domain containing)
- BCAT1 (branched chain amino acid transaminase 1)
- BCLAF1 (BCL2 associated transcription factor 1)
- CARTPT (CART prepropeptide)
- CIAO3 (cytosolic iron-sulfur assembly component 3)
- CIB2 (calcium and integrin binding family member 2)
- CLN3 (CLN3 lysosomal/endosomal transmembrane protein, battenin)
- COL11A1 (collagen type XI alpha 1 chain)
- CPS1-IT1 (CPS1 intronic transcript 1)
- CRB1 (crumbs cell polarity complex component 1)
- CTDP1 (CTD phosphatase 1)
- CYTL1 (cytokine like 1)
- DCAF13 (DDB1 and CUL4 associated factor 13)
- DUSP3 (dual specificity phosphatase 3)
- ESS2 (ess-2 spliceosome associated protein)
- FAM20B (FAM20B glycosaminoglycan xylosylkinase)
- FNDC4 (fibronectin type III domain containing 4)
- GM2A (ganglioside GM2 activator)
- GP2 (glycoprotein 2)
- GRN (granulin precursor)
- HCG4 (HLA complex group 4)
- IDE (insulin degrading enzyme)
- IKBKE (inhibitor of nuclear factor kappa B kinase subunit epsilon)
- IL1R1 (interleukin 1 receptor type 1)
- KIFBP (kinesin family binding protein)
- LINC00574 (long independently transcribed non-coding RNA 574)
- OXCT1 (3-oxoacid CoA-transferase 1)
- PARP2 (poly(ADP-ribose) polymerase 2)
- PIGB (phosphatidylinositol glycan anchor biosynthesis class B)
- PMS2P3 (PMS1 homolog 2, mismatch repair system component pseudogene 3)
- POP4 (POP4 ribonuclease P/MRP subunit)
- PPIB (peptidylprolyl isomerase B)
- PPID (peptidylprolyl isomerase D)
- PRKAR1B (protein kinase cAMP-dependent type I regulatory subunit beta)
- RETREG2 (reticulophagy regulator family member 2)
- REX1BD (required for excision 1-B domain containing)
- SASH3 (SAM and SH3 domain containing 3)
- SCAND1 (SCAN domain containing 1)
- SH3BP5 (SH3 domain binding protein 5)
- ZNF132 (zinc finger protein 132)
- ZNF79 (zinc finger protein 79)
- ZNHIT2 (zinc finger HIT-type containing 2)
- ZNHIT6 (zinc finger HIT-type containing 6)
